Organism: Homo sapiens
Source: Enrichr library LINCS L1000 Chem Pert Consensus Sigs
Set type: genes differentially expressed after treatment with a drug or compound
Resource: https://maayanlab.cloud/sigcom-lincs/#/Download

Up-regulated or higher (242):
SPTBN1, KAT6A, ZNF331, SCGB2A2, PNMA8A, OSR2, RNPS1, NR1D2, ASXL2, ERMP1, MACF1, INSR, IQGAP1, DHDDS, DPYSL2, CLGN, IGFBP3, ITGB3, PABPC4, ABCA1, AGR2, FADS1, SUN1, CRYBG3, TOX3,
LBH, NCF2, TJP2, PDP1, MAST3, SIDT2, MAF, PTGIS, BBX, CCL4, SIRT3, MAMLD1, NR3C2, MSMB, AFF1, SRPK2, ZBTB1, CFD, ATP6V1C1, FBN1, ATP8B1, SIK1, SLC25A4, DSE, FGR,
PLA2G15, RCAN2, STX3, STK10, SESN1, BNIP3L, ATP6V1D, SPAG9, EFHD1, CSGALNACT1, NRGN, ARMCX2, LEFTY1, COL10A1, SGK1, SMAD7, KLC1, RTN3, NCAPD3, GAS6, IRF4, NEFH, ENC1, JARID2, DNM1L,
LASP1, FGFR3, DNAJC6, LITAF, PDPK1, DEGS1, PSIP1, BASP1, PEX11A, NOTCH1, TFF1, FGFR2, RPS27L, RAPGEF2, AMIGO2, PRKDC, CITED2, SCAF8, MYBL1, COL11A1, SLC25A13, ANXA4, HNRNPM, GNA11, TESK2,
CHGB, ZKSCAN1, THBS1, WASHC4, GOLGA8A, CADM1, GSTM3, TBC1D4, WDR47, S100A4, AKAP9, ACKR3, KLHL24, TUBA1A, WSB1, TBC1D31, COX7A1, ENPP2, MFAP5, ZMIZ1, ABCC5, TXNIP, FGL2, UQCRB, TRIM36,
NUAK1, ZNF43, MOAP1, DSP, TANC2, MXRA5, PPP1CC, UCP2, GTPBP8, PIAS1, FOXN3, SLC25A5, GJA1, EPS8L2, CCDC85B, AP1S2, SNTB2, ACAT2, ADCY9, MAP4K3, NPIPB3, CUX1, SON, MARCKS, NNT,
NFAT5, TAX1BP3, ARFGEF1, ELOVL5, CALD1, SGMS1, CORO1C, GNG4, ZNF721, RBL2, TSPYL5, TUBB2A, GPNMB, COL15A1, FBXW12, TRRAP, DDX3X, ARMCX1, VOPP1, RPS6KA1, FZD7, GREM1, MMP1, CCNG2, JAG2,
CA4, OGA, PAN2, SFPQ, PDCD4, PLEKHF2, MYLIP, LRCH4, CHMP4A, PNMA1, SEMA3C, NOTCH2NLA, CXCL12, HCK, ANOS1, PLA2G4A, TPM1, PILRB, DPP8, DACT1, BIN2, ZNF91, RRAGC, PHACTR2, PEG3,
TNFRSF14, SERPINI1, IMPDH2, CD300A, MYB, ZNF350, ADARB1, CHST1, NACC2, SDC2, S100A6, ATP2A3, TLE4, DNMT3B, CPE, HS3ST2, FAIM, PRKAR2B, MCOLN1, MLXIP, STK38, HLA-DQA1, PHKA1, HECA, LGR4,
INSIG1, TMEM164, MVP, MMP12, PCYOX1, NEU1, UBR5, ENPP1, PBX3, VPS51, CD22, SPIN1, FLNA, ADAM10, CCN5, CLIC4, NCAM1

Down-regulated or lower (245):
UCHL1, ALAS1, MAOB, GABRP, SERPINB2, CREM, UGT2B28, CSF1R, TSC22D1, ABCC3, MET, ECM1, UPB1, S100A12, HERPUD1, HSPA1A, VCAM1, PTGS2, IVL, PPP1R3C, RELB, SLC4A4, DNAJC12, HMOX1, KIF20A,
TPBG, COMT, RAD23B, LGALS3BP, CEACAM6, TSPAN8, POLR2I, GGH, FKBP11, FXYD5, TSPAN13, COPS7A, NETO2, NXT2, CYP2J2, SLN, CSTA, FBN2, PPDPF, ALDH1A3, DERA, AZGP1, GAP43, SRPX2, BHMT,
C1R, CYB5A, CCL20, SERPINB4, PCK2, MAL, MYBPC1, ERLIN1, C1RL, CX3CL1, TFPI, TNNC2, PRAME, CXCL8, MEST, FOSL1, DSG1, PRPS2, MYH3, NDUFA3, APOLD1, TFR2, RTN1, P3H2, ACSL5,
CLEC5A, CST7, FABP7, SLC16A4, ARG1, SCNN1A, SNRPB, CHRNA9, EREG, TES, SERPINB8, NDUFA9, RNF128, SOX11, THBS4, HOXB7, CRABP2, GLRX, HOMER2, POLE2, CCL2, SLC7A11, ENPEP, KCNJ15, CASP4,
SLC4A7, MYL1, TRIM16, SRPRB, STC2, TNNI1, SLC2A5, ABLIM1, BBOX1, CHI3L1, GSTA1, ADGRG2, IFI44L, DDIT4, DHRS3, AKR1B10, TBL2, PTN, EPN2, OLFML3, MYH2, SH3YL1, PIGB, MB, DOK5,
ST6GAL1, TXNDC15, DIPK1A, SRD5A1, TNC, LPAR6, MOCOS, TM4SF1, CDH6, AGT, DEFB1, VAMP5, BCAM, UFM1, NOTCH3, TSC22D3, LRRC17, KLK11, FHL2, PARP2, JCHAIN, SERPINA1, SERPINB3, CXCL3, TGFBI,
CD69, SEL1L3, SDF2L1, PTX3, ETFB, GYPC, IFIT5, HPN, DHRS7, SORBS3, SCEL, SPINK1, CD96, TRIM14, HPRT1, CXCL14, CD34, IGFBP2, KRT10, LYPD1, CFI, ADGRE5, CA12, PXMP2, C1S,
LMNB1, ACTN2, GRB10, SSR4, SFRP1, SLC33A1, TOM1L1, ALDH7A1, TNNC1, TSPAN7, YWHAE, CREG1, SPARCL1, ICMT, MLLT11, TTN, ACTC1, CFB, UBE2L6, TNNI2, CHAC1, GALNT12, ATP6V0E2, LY6E, ACTA1,
MUC16, SLPI, RGS2, DNAJC22, IMPA2, FMO3, TFPI2, IFI44, NMI, PI3, TNFAIP6, SMAGP, CRYBG1, EMP1, SCRG1, SAMSN1, CSRP2, MPZL2, TNFRSF1A, ALDH3A1, AKR1C3, SORD, SLC2A2, GRIA2, LPAR1,
CKM, IDH1, RTP4, OAS1, CXCL2, TGM1, RGCC, CALML3, LTF, CSRP3, MT1F, KLHL41, HOPX, FMO5, MYL2, IRAK1, DNAJA3, RFC2, KCNE4, SCN3A

Gene set: LY-303511
